Organism: Homo sapiens
Source: Enrichr library LINCS L1000 Chem Pert
Set type: genes differentially expressed after treatment with a drug or compound
Resource: https://clue.io/

Up-regulated or higher (46):
APOOL ATP6V0E1 ATRAID BET1 BEX4 BTF3P11 COMMD8 DLD DTNA EPHB2 EXT1 HAVCR1 HNRNPA3 IL5RA IL6ST ISYNA1 JUN KNG1 MAP2K2 MAPRE3 MEIS3P1 MPP3 MT1G MTMR7 NBR1
NCR3 NDUFS3 NPRL3 NR0B1 NR0B2 PCBD1 POU4F2 PPFIBP2 PPP1R7 PRPF18 PTMA RTN3 SLC25A13 TALDO1 TANC2 TBC1D1 TCTA TM4SF1 TOR1AIP1 ULK2 UTP14A

Down-regulated or lower (33):
- ANKRD12 (ankyrin repeat domain 12)
- AP1M2 (adaptor related protein complex 1 subunit mu 2)
- APOC4 (apolipoprotein C4)
- APOE (apolipoprotein E)
- ASGR2 (asialoglycoprotein receptor 2)
- ATP9A (ATPase phospholipid transporting 9A)
- C6orf62 (chromosome 6 open reading frame 62)
- CD81 (CD81 molecule)
- CIB2 (calcium and integrin binding family member 2)
- CLCN7 (Cl-/H+ antiporter 7)
- CLN3 (CLN3 lysosomal/endosomal transmembrane protein, battenin)
- DKC1 (dyskerin pseudouridine synthase 1)
- DLEC1 (DLEC1 cilia and flagella associated protein)
- ECPAS (Ecm29 proteasome adaptor and scaffold)
- EGF (epidermal growth factor)
- EP300 (EP300 lysine acetyltransferase)
- ERG (ETS transcription factor ERG)
- ERGIC3 (ERGIC and golgi 3)
- ESS2 (ess-2 spliceosome associated protein)
- GMNN (geminin DNA replication inhibitor)
- GOLPH3L (golgi phosphoprotein 3 like)
- H3C11 (H3 clustered histone 11)
- HLA-DRA (major histocompatibility complex, class II, DR alpha)
- HMOX1 (heme oxygenase 1)
- LINC00574 (long independently transcribed non-coding RNA 574)
- LPAR2 (lysophosphatidic acid receptor 2)
- P2RY14 (purinergic receptor P2Y14)
- PIK3R4 (phosphoinositide-3-kinase regulatory subunit 4)
- RBCK1 (RANBP2-type and C3HC4-type zinc finger containing 1)
- ZSCAN12 (zinc finger and SCAN domain containing 12)
- ZSCAN16 (zinc finger and SCAN domain containing 16)
- ZYX (zyxin)
- ZZEF1 (zinc finger ZZ-type and EF-hand domain containing 1)

Set: CPD002 MCF7 6H-closantel-10.0
